Organism: Homo sapiens
Source: Enrichr library LINCS L1000 Chem Pert
Set type: genes differentially expressed after treatment with a drug or compound
Resource: https://clue.io/

Up-regulated or higher (88):
- USP14 (ubiquitin specific peptidase 14)
- CDH3 (cadherin 3)
- HESX1 (HESX homeobox 1)
- ABCD3 (ATP binding cassette subfamily D member 3)
- PPP1CA (protein phosphatase 1 catalytic subunit alpha)
- CCND2 (cyclin D2)
- SPAG7 (sperm associated antigen 7)
- CBLL1 (Cbl proto-oncogene like 1)
- SRGN (serglycin)
- SLC29A1 (solute carrier family 29 member 1 (Augustine blood group))
- ADCY2 (adenylate cyclase 2)
- CCL25 (C-C motif chemokine ligand 25)
- HNF4G (hepatocyte nuclear factor 4 gamma)
- PLCE1 (phospholipase C epsilon 1)
- MAPKBP1 (mitogen-activated protein kinase binding protein 1)
- CDC45 (cell division cycle 45)
- MVB12B (multivesicular body subunit 12B)
- ARID5B (AT-rich interaction domain 5B)
- OXA1L (OXA1L mitochondrial inner membrane insertase)
- EXOSC4 (exosome component 4)
- CALU (calumenin)
- SLC22A1 (solute carrier family 22 member 1)
- PLSCR4 (phospholipid scramblase 4)
- DUSP7 (dual specificity phosphatase 7)
- CD40 (CD40 molecule)
- CARMIL1 (capping protein regulator and myosin 1 linker 1)
- CCKBR (cholecystokinin B receptor)
- HSPA13 (heat shock protein family A (Hsp70) member 13)
- TLCD3A (TLC domain containing 3A)
- IGF1R (insulin like growth factor 1 receptor)
- ZWINT (ZW10 interacting kinetochore protein)
- C5 (complement C5)
- SPICE1 (spindle and centriole associated protein 1)
- PRX (periaxin)
- RFPL2 (ret finger protein like 2)
- PODXL (podocalyxin like)
- PLSCR2 (phospholipid scramblase 2)
- ASB4 (ankyrin repeat and SOCS box containing 4)
- SRC (SRC proto-oncogene, non-receptor tyrosine kinase)
- HCFC2 (host cell factor C2)
- NQO2 (N-ribosyldihydronicotinamide:quinone dehydrogenase 2)
- PLXNB1 (plexin B1)
- HACD3 (3-hydroxyacyl-CoA dehydratase 3)
- FBXL12 (F-box and leucine rich repeat protein 12)
- PLXDC1 (plexin domain containing 1)
- BRD3OS (BRD3 opposite strand)
- IL6ST (interleukin 6 cytokine family signal transducer)
- LSM14A (LSM14A mRNA processing body assembly factor)
- PKP3 (plakophilin 3)
- SQLE (squalene epoxidase)
- PITPNM1 (phosphatidylinositol transfer protein membrane associated 1)
- RIMS2 (regulating synaptic membrane exocytosis 2)
- BHLHE40 (basic helix-loop-helix family member e40)
- CPD (carboxypeptidase D)
- TWF2 (twinfilin actin binding protein 2)
- BAP1 (BRCA1 associated deubiquitinase 1)
- ZXDC (ZXD family zinc finger C)
- CACNA1G (calcium voltage-gated channel subunit alpha1 G)
- SOD2 (superoxide dismutase 2)
- CHKB (choline kinase beta)
- TEX10 (testis expressed 10)
- ZXDB (zinc finger X-linked duplicated B)
- BAG4 (BAG cochaperone 4)
- SLC30A10 (solute carrier family 30 member 10)
- SMYD3 (SET and MYND domain containing 3)
- NTRK2 (neurotrophic receptor tyrosine kinase 2)
- EPN2 (epsin 2)
- ANGPT2 (angiopoietin 2)
- GAPDH (glyceraldehyde-3-phosphate dehydrogenase)
- CAPN10 (calpain 10)
- CEP76 (centrosomal protein 76)
- SPINK2 (serine peptidase inhibitor Kazal type 2)
- ADH5 (alcohol dehydrogenase 5 (class III), chi polypeptide)
- RFX1 (regulatory factor X1)
- ALDH3B1 (aldehyde dehydrogenase 3 family member B1)
- NUP62 (nucleoporin 62)
- BFSP1 (beaded filament structural protein 1)
- PGGT1B (protein geranylgeranyltransferase type I subunit beta)
- PWP1 (PWP1 homolog, endonuclein)
- SLC38A7 (solute carrier family 38 member 7)
- ADCYAP1 (adenylate cyclase activating polypeptide 1)
- ADCY9 (adenylate cyclase 9)
- ADAMTS7 (ADAM metallopeptidase with thrombospondin type 1 motif 7)
- TRIM13 (tripartite motif containing 13)
- AMDHD2 (amidohydrolase domain containing 2)
- AURKA (aurora kinase A)
- CRB1 (crumbs cell polarity complex component 1)
- HOMER2 (homer scaffold protein 2)

Down-regulated or lower (40):
- LPGAT1 (lysophosphatidylglycerol acyltransferase 1)
- HEY1 (hes related family bHLH transcription factor with YRPW motif 1)
- IGFBP1 (insulin like growth factor binding protein 1)
- GH1 (growth hormone 1)
- CYFIP1 (cytoplasmic FMR1 interacting protein 1)
- GNPAT (glyceronephosphate O-acyltransferase)
- ATP6V0E1 (ATPase H+ transporting V0 subunit e1)
- ZNF862 (zinc finger protein 862)
- CEBPE (CCAAT enhancer binding protein epsilon)
- HS3ST1 (heparan sulfate-glucosamine 3-sulfotransferase 1)
- ADAMTS6 (ADAM metallopeptidase with thrombospondin type 1 motif 6)
- ZSCAN2 (zinc finger and SCAN domain containing 2)
- CMPK1 (cytidine/uridine monophosphate kinase 1)
- AAK1 (AP2 associated kinase 1)
- IGSF3 (immunoglobulin superfamily member 3)
- CD7 (CD7 molecule)
- AGPAT2 (1-acylglycerol-3-phosphate O-acyltransferase 2)
- BABAM2 (BRISC and BRCA1 A complex member 2)
- NMT1 (N-myristoyltransferase 1)
- HUS1 (HUS1 checkpoint clamp component)
- PHGDH (phosphoglycerate dehydrogenase)
- CAPN6 (calpain 6)
- ASAP3 (ArfGAP with SH3 domain, ankyrin repeat and PH domain 3)
- SESN1 (sestrin 1)
- DDX19A (DEAD-box helicase 19A)
- HUNK (hormonally up-regulated Neu-associated kinase)
- DNTTIP2 (deoxynucleotidyltransferase terminal interacting protein 2)
- ASGR1 (asialoglycoprotein receptor 1)
- EIF4B (eukaryotic translation initiation factor 4B)
- FKBP14 (FKBP prolyl isomerase 14)
- CLIC4 (CLIC family member 4)
- FAM163A (family with sequence similarity 163 member A)
- INF2 (inverted formin 2)
- AGXT (alanine--glyoxylate aminotransferase)
- BEX4 (brain expressed X-linked 4)
- COPB2 (coat protein complex I subunit beta 2)
- STX1A (syntaxin 1A)
- ING1 (inhibitor of growth family member 1)
- CYP1A1 (cytochrome P450 family 1 subfamily A member 1)
- ABHD5 (abhydrolase domain containing 5, lysophosphatidic acid acyltransferase)

Gene set: CPC017 MCF7 6H-lylamine hydrochloride-10.0
